Organism: Homo sapiens
Source: Enrichr library HDSigDB Human 2021
Set type: gene signatures collected for Huntington's disease research
Resource: https://www.hdinhd.org/

Genes (923):
PPP1R12C, HDHD3, OCEL1, SH2D1A, ARMCX2, SNRPN, YJEFN3, CD5, CDK6, H4C8, RRAS, RFX2, TMUB1, CSAD, GSTO2, PRPF3, PAM, WRAP73, ZBTB21, OTUD5, SV2A, RIMS3, CD6, MYO1G, CD70,
GNRH1, TMEM169, ADGRE1, LTA4H, LHX2, IL1A, HNRNPDL, SARM1, CEP68, RAB3IP, TBL1XR1, CA11, RPL8, TRIM46, CARD10, ADAM28, P2RX1, ALS2CL, BSPRY, DGKA, BIVM, PRC1, CLDN15, P3H4, ARMCX4,
CLYBL, MT3, OLR1, PRKCZ, SLC26A6, ATP6V1E2, MPZ, CUBN, RELL2, CDRT4, CALY, H1-10, CCND2, WDR6, CMTM8, SLC22A17, ZNF746, ACTA2, CEP85, F5, C1QTNF6, PLAC8, SPINT2, DNAH1, DENND6B,
NRM, ELAPOR1, IL16, H4C3, RALA, FBXL16, PROS1, MDC1, TTC39C, CFAP410, MAOA, MAMLD1, ZMYND15, METRN, H3C13, SYNM, MYL6B, TSPYL2, H2BC5, ARL4A, ZNF518B, GAMT, MORC4, ARAP3, WNT10B,
TNK2, KIR2DS5, NSUN5P2, VWF, GPAT3, UBTD1, CDC7, SLC25A23, WASH2P, RALGPS1, XPNPEP2, CBR3, OVGP1, PFKP, SLCO4C1, CARD19, MBD6, GDPD3, CRYGS, H1-2, NSUN5, ZP3, AXIN2, SIRPG, CTLA4,
CXCR1, FBXO2, CHST12, FXYD2, ANO8, BMERB1, NPDC1, SYNGR3, TMEM71, KIR3DL1, BCAT2, LPIN2, KIR3DP1, AKAP8L, MICAL1, NMRK1, PFKM, GPC4, PYGO2, NSMF, PCGF2, GZMK, ASPHD2, KLF12, HSD17B6,
BTN2A3P, EPHB6, STARD10, EIF4G3, MEX3B, CERS4, AMOT, ANG, KCNN4, ACP6, MRPL55, KCND1, CIB1, NRGN, PLEKHG2, ECHDC2, HAPLN4, BCL11B, LYPD3, CACNA1F, VMP1, ARHGAP32, PTTG3P, P3H1, PMCHL2,
A4GALT, KMT5C, RINL, ASNS, KIR2DP1, RASSF7, MAN2A2, YPEL1, CCND1, CXCR6, CLIP3, STAMBPL1, IZUMO4, SUCNR1, PCED1A, RECK, DBN1, DNAJC12, CCDC136, TRNP1, HABP4, MAPRE3, NMB, CCR9, SORT1,
MLLT6, SH3BP4, YPEL3, CAPN12, EFNA1, H2AJ, RPS6KA5, H4C13, GARRE1, ABCA7, PRDM8, TMEM44, SLC20A2, CNTNAP1, JARID2, CPT1B, CPLX1, RNASE2, NLGN2, MXRA7, CBX7, P4HA2, HBG2, ANGPTL6, NTN5,
KLHDC1, MAPK8IP3, THEM6, TUBG2, ADRB2, PRAF2, TPST1, ACYP1, CGN, PPP1R35, STX16, LYST, LRCH4, SUSD3, PLA2G4B, ICAM4, SLC2A3, SLC2A14, EMILIN1, SREBF1, GFI1, NFE2L3, TRPM4, STING1, ALPP,
CNFN, AP1G2, NRTN, LAPTM4B, LTB4R, ATP6V0E2, PIAS3, FOXD2, COX19, BAIAP2L1, FXYD1, BTN2A1, NEIL1, SH2D2A, HEMK1, PRG2, GRIPAP1, REXO5, KIR2DL4, ALOX5AP, ERP27, VPS13D, FERMT2, ALPG, MVD,
MXD1, PFKFB4, PDLIM7, ATP23, MLLT11, FPR1, SYNE4, HSPA2, GRIN3B, GOLGA7B, ACCS, IRF1, ST8SIA1, LRRC20, NAA10, AK1, CAPN11, ECRG4, LZTS1, WBP1, AMT, FRS3, KIR2DS4, H3C14, SEC31B,
PHLDB1, REEP6, KANK3, SEMA4F, TP53I13, LRIG1, CD96, CYP4F22, PRRT3, CEL, CDKN2C, IKZF4, H4C14, GDPD5, KLRG1, TUT1, PLEKHF1, LRRC1, CDK9, SEPTIN4, BCL6, CRAT, PPM1N, H4C2, FHL1,
AMDHD1, DLK2, PTGS1, CAVIN1, METTL17, PRR7, SUPT5H, GCHFR, LZTS3, DHRS13, ATXN7L2, BCORL1, GPX3, RNF24, MUC1, ELANE, YPEL4, TM7SF2, POMGNT2, RNF157, ZNF692, MFGE8, MST1, ADHFE1, PLCG1,
QPCT, APBA3, DTX3, BRICD5, TLCD3B, CADM1, LTC4S, FAM234A, MICB, LPCAT4, KCNMB1, RGS11, TMC4, STX1A, CRIP2, MYH10, RHOC, ZDHHC19, STARD5, DEF8, H3C15, B4GALT4, TMEM141, HBG1, EXTL2,
PMCHL1, CENPV, PILRB, SPRY1, LGALS4, ANKRD6, KIAA0513, IL11RA, FLOT1, FDXR, HMGCL, ZNF821, ACADVL, SH3BGRL2, ZNF827, PTP4A3, AHDC1, ODAD3, PIDD1, H4C6, VAMP5, PLXNA3, FOXO4, UBQLNL, COL7A1,
RAPGEF3, PPFIA3, C1RL, LAMA5, MBOAT7, ICA1, FSD1, TXLNB, RABAC1, MTURN, FBXL15, PLEKHG3, MIB2, ZNF213, CSNK1E, VCL, FYN, ITPR3, WDR33, ATG16L2, NOXA1, SYT11, EPHA1, RGS16, KIFC2,
AP4B1, WDR54, ZNF541, SRRT, KIR2DL3, LRG1, CD2, PLEKHA5, FILIP1L, CLEC12A, FHIP2B, H4C1, PNP, WNT10A, ABLIM2, FGF9, DGAT1, RIPK3, AP3M2, ICOS, TCFL5, CST6, LZTR1, IL18RAP, SPARC,
PNPLA7, RBM33, FGFRL1, RGL2, CLDND1, ARHGAP33, IRF3, ZNF250, TMOD4, WASH3P, CLK1, ZNF526, SNAI3, CRIP1, GPR171, SLC35F2, STRADA, ZNF219, SLC44A1, ICAM5, ABCB1, CNPY4, PHLPP2, BAIAP2L2, GLIPR2,
STMN3, ARL3, XPC, PGGHG, LRRC56, PAXX, ASB6, FBXO44, BABAM2, CLEC5A, H4C15, ZSCAN18, NLRP1, KIR2DL5A, TMEM175, DNM1, ITGB1BP2, MYPOP, NIPAL3, FAAH, PSTPIP1, KIR2DL1, CKB, PMCH, F2RL1,
ZNF76, SRRM2, SGSM2, FYCO1, CAMK2N1, WDR27, ACTN4, EPB41L5, SIRPB1, GATA3, HCFC1R1, AKAP17BP, SELENOM, SLC41A3, PTPN7, DACT3, NLRP12, PCSK1N, TUBB3, MRGBP, FRMD6, FCSK, SEPTIN6, PHF13, IQGAP3,
SYTL3, SLC35D4, EMD, SIX5, ZGPAT, CNOT12, RNASE4, SERPINI1, GZMA, SZT2, SPSB1, TEAD2, TUFT1, RPL37, MYADM, RASGEF1A, NT5DC2, MAGED1, DMAC1, SLC16A11, ID2, MYOM1, WFS1, PPP1R13L, EML3,
SYP, LAMTOR4, H4C9, PACSIN1, TOP3B, RADX, IL3RA, ASPRV1, RNASE3, ZDHHC11, RHBDD2, FCER2, H2AC4, WASH6P, ACACB, ITGA5, TRAF1, FAM184A, SGCE, MAP4K2, MCEMP1, TSPAN7, POU2F1, RHEBL1, TRPC1,
NRBP2, OPLAH, DNAAF11, PRKAA1, HSD17B8, PATJ, RDH13, ITPRIP, KIR2DL5B, FZD3, CDK2, NABP1, CLDN7, STAG3, NCR3, DENND3, NCKAP1, VAMP1, MYO1C, PLEKHG4, SNURF, CXCR3, CLHC1, H4C11, ABCA3,
COL9A2, EFEMP2, KCTD13, BICDL1, SPON1, ACSF2, IER5, MAPK3, CDC42EP4, ULK1, P3H3, TSEN54, TRIB3, TBCD, PCSK5, MAP4K1, MTMR11, HEXD, SMARCD3, GSE1, GSPT2, TMEM14A, MYO1A, KCTD17, LRP5,
PLAAT3, CPSF4, TTC21A, DNAJB2, LTBP4, UPK1A, APBB3, ASAP3, PTOV1, TELO2, TRABD, H4C12, PCNX2, DHDH, SH2D3C, CYFIP2, RAD9A, ALPK2, ZNF609, H2AC8, TNNT1, MTARC1, FADS3, SCARF2, JMJD7-PLA2G4B,
ANKZF1, SPG7, LLGL1, CORO6, PGAP3, UNC45A, TPTEP2-CSNK1E, FGF11, FBLN7, EEF1A2, CES4A, PDE6H, JUP, COL6A2, COL18A1, ATP2B4, TBL1Y, SPINK2, HDDC3, SP140L, TRIM69, DENND2C, SUSD4, ZDHHC11B, PRKAB2,
ZFP90, ADAMTS6, SHISA2, N4BP2L2, SLC25A34, RDH5, FHOD1, CPEB3, FXYD7, TKFC, PPP1R16B, KIR3DL3, ICAM2, TUT4, SMG7, CENATAC, FAM241B, CLDND2, CTIF, CDCP1, PWWP3A, ALPI, ZMIZ2, TENT5C, WDCP,
FNDC11, SOX12, POMT1, WASH4P, KCNH3, SNRNP70, ADGRL1, MZB1, JAG2, NRSN2, SSH3, PLCD1, ZBTB48, CR2, MAMDC4, STPG1, TUBB4A, ADARB1, HACD4, PLXNB1, SYTL2, SYNGR1, ITGB7, PAN2, TBC1D2B,
TMEM106C, PRRT2, SCMH1, GPRASP2, PODXL2, ARID3B, NME3, ENO3, FEZ1, CMTM4, PLXDC1, CDH23, ITM2C, TNFRSF1B, CROCC, FLYWCH1, SPEG, IL18R1, HLA-DOA, POLD4, NT5C3B, GABBR1, MYO1D, CDC42EP5, KCTD21,
BSDC1, F12, PTK2, KIR2DS3, NPAS1, SLC29A1, PTTG2, TSEN34, CCDC14, PRXL2A, GNG8, DYRK3, KISS1R, S100Z, ITGA3, MECP2, RAB11FIP5, SGSM3, TNFSF4, CAPRIN2, TAF1D, TJP3, DUSP16, FAM181B, MUTYH,
GALR2, MLPH, MICA, PCOLCE, TRIM7, PHF19, STAT4, NKTR, CERCAM, HDAC3, UCKL1, MST1L, CDK5RAP3, TMEM145, ZNF444, RUNDC3A, KHNYN, POFUT2, ITGAM, NDFIP2, PSRC1, ABHD8, NPHP3, SPSB3, NUDT10,
MGP, RPL39L, EML2, KIAA0040, PTH2, ARMCX5-GPRASP2, FBLN5, KIR3DL2, PTTG1, JSRP1, TMEM59L, ADCY4, KIR2DS2, REM2, CYP2S1, DLL1, TCEA3, SPN, WASHC1, RAB24, DDIT4, ARHGEF2, IL24, CTC1, DDX24,
GPC2, NFE2, VPS9D1, QTGAL, SP140, ALDOC, KIR2DS1, UPP1, BTN2A2, GNL1, ZNF580, LAYN, PLEKHB1, CDK18, FOXC1, GPR68, NIPSNAP1, NKD2, ROBO3, TRPT1, CEP70, MRPL43, CPT1C, HIP1R, SERPINE2,
TMEM9, ENO2, CYP2R1, TBL1X, NUDT11, ELOVL4, ZBTB16, MAP3K7CL, COLQ, SIRT4, HSF4, MOB3B, CEP95, KIR3DS1, SLC25A37, ISYNA1, RTN2, DNHD1, HTRA1, FAM193B, B4GALT3, BNIPL, WDR59, SMAD3, ZNF775,
HOOK2, H4C4, NAV1, TYK2, ADM2, BCL9, SAV1, RSRP1, TCEA2, CSNK1G2, PIEZO1, CLDN12, PDZD4, MCM7, SLC29A2, XYLT2, H4C16, POU4F1, TMEM140, TAFA1, FCHO1, NECTIN3, ADAMTSL5, RASAL1, MAP3K6,
ROGDI, ZBTB5, TRIP10, MAP3K12, MPZL1, ADGRA2, SAMD14, KIR2DL2, TSPAN9, AKAP17A, PDZD7, RNFT2, H4C5, GTF2B, BEX3, PKN3, TMEM200A, TCEAL9, NOD2, LMBR1L, PNMA2, SOX8, MAD2L2

Gene list: Genes Up-Regulated In Genes Changed In HDACi 4B Treated Vs Untreated Friedreich Ataxia Patient Blood Cells GSE30933
Study: GSE30933
